BRD-A18328003_GDC-0980_HS578T_3_h_0.04_um
Homo sapiens, Harmonizome dataset LINCS L1000 CMAP Signatures of Differentially Expressed Genes for Small Molecules

Set type: small molecule perturbation
Association: gene-small molecule associations by differential expression of gene following small molecule perturbation
Measurement: gene expression by L1000 assay

Increased expression (41):
1060P11.3, ABHD4, ADAMTS1, AZGP1, CDC25B, CEMIP, COMP, CPE, CRISP3, CST1, CST6, EMX2, FHL1, FZD7, GPX3, ID4, MAP7, MEF2C, MFAP5, NT5E, NTRK2, OLFM1, PEG3, PLPP3, PTN,
PTPRN2, QPCT, SALL1, SAT1, SCGB1D2, SCGB2A1, SCGB2A2, SOX4, SYT1, TIMP3, TLR4, TNC, VCAN, VPS13C, ZBTB20, ZNF292

Decreased expression (23):
- ADRB2 (adrenoceptor beta 2)
- MAGEA12 (MAGE family member A12)
- MAGEA3 (MAGE family member A3)
- KLHL9 (kelch like family member 9)
- MAGEA1 (MAGE family member A1)
- FABP5 (fatty acid binding protein 5)
- CCND1 (cyclin D1)
- SRGN (serglycin)
- CYP4B1 (cytochrome P450 family 4 subfamily B member 1)
- IL32 (interleukin 32)
- LCP1 (lymphocyte cytosolic protein 1)
- MAGEA6 (MAGE family member A6)
- CD36 (CD36 molecule (CD36 blood group))
- DDIT4 (DNA damage inducible transcript 4)
- ITGB1BP1 (integrin subunit beta 1 binding protein 1)
- RRS1 (regulator of ribosome synthesis 1)
- NAT1 (N-acetyltransferase 1)
- SKP1 (S-phase kinase associated protein 1)
- PRKCH (protein kinase C eta)
- POLE2 (DNA polymerase epsilon 2, accessory subunit)
- S100P (S100 calcium binding protein P)
- PLAC8 (placenta associated 8)
- NR2F6 (nuclear receptor subfamily 2 group F member 6)
